# GSE202434,GSE202438 6 V 5 TALAZOPARIB HUMAN

Organism: Homo sapiens
Source: Enrichr library RummaGEO DrugPerturbations 2025
Set type: genes differentially expressed after treatment with a drug or compound
Resource: https://rummageo.com/

Up-regulated or higher (1282):
NFIX, LAMB1, RHOBTB3, SIPA1L3, RNMT, CLCN4, ATP2A2, TMED8, MYC, GUCY1A2, KDM4B, SERPINB9, GSTM1, RIPOR1, C19orf44, WWC1, ATP1A3, MAP9, SEC23IP, BMF, PCDHB16, SLC16A1, ACOX1, SEMA3A, NCOR2,
DOK7, RNF38, FBXL16, HTR7, PBX1, RBM28, APEX1, HNRNPM, USP48, RTL6, BICD1, FAM171A1, LOC102724560, KRI1, INAFM2, NETO2, ZNF557, SEMA4C, RESF1, DOCK1, WIPF2, HNRNPD, OAF, PALM3, ZNF664,
MSL1, EXD2, PM20D1, COL1A1, FOXK1, EXOSC7, PYGL, FNBP1, KLHDC8A, PBXIP1, FHOD1, WDR41, NOTCH2, ENTPD2, QPRT, LRRC8D, LARP4B, LRTM2, DBN1, TTYH2, ZNF317, PRPF31, PLOD2, SAP130, FKBP4,
HNRNPUL2, TBL1X, NOP56, LONP2, FBRSL1, MEMO1, SCAF4, NHS, DCBLD2, BNIP3, TANC2, TRABD2A, CLCN6, SLIT2, DHX57, SLC67A2, SLC39A10, SPRED1, PPRC1, RNF43, FAM234B, ZEB2, VKORC1L1, TSNARE1, HOMER2,
SYMPK, SOX12, LRIG3, SLC30A1, TCF7L1, MEST, PARP1, MTARC1, ZNF329, UNG, GASK1B, NLN, EEF1A2, SUN1, USP36, CARD11, PPP1R10, ZNF740, NOX3, ZNF592, SELENON, CNOT1, AGO1, APCDD1L, SERPINA1,
EIF4G1, ZNF385D, LOC102724428, BTBD7, ARRB1, EPS8, PRMT6, DMTN, C2CD2, ATRNL1, BCOR, ZNF681, ADCY9, CGREF1, SAP30, RORB, KLHL3, MGAT5, ANXA10, SCARB1, ZCCHC14, TTC5, SINHCAF, MIDEAS, PCDHA4,
MEGF8, MYRF, LIFR, IPO4, UBTF, PLXNA1, KHDRBS3, IQSEC1, YY1, ACSL5, BAZ1A, KDM2B, PIP4K2C, RBL2, FNDC3B, DNAJC22, SPNS1, HS6ST3, SLC1A7, TMEM94, CORO2B, TUBB6, AHR, PLA2G12A, CMTM4,
TMEM131L, ZNF574, ATXN7, ST3GAL5, MB21D2, PIH1D1, RNF216, MARK3, PALS2, MEX3A, FZD9, MLLT1, ARHGAP26, SLC7A6, TIAM1, STRN4, ZNF426, WNT10B, ARIH2, ZRANB1, AP1G2, PLBD2, ANKRD44, TOP2B, AKT3,
ZNF749, TGFBRAP1, MTSS2, LZTFL1, SCAP, TBCEL, FAM161A, BEX3, RPTOR, GRAMD4, RNF168, FAM168B, HEATR6, FMNL2, RAB27B, SLC41A1, GAA, SLC12A2, MAPKAPK3, MGRN1, MED26, NOM1, DDX42, PHF21B, CTHRC1,
DHODH, CRTAC1, SGK1, CDIP1, NCAPD2, TAF4B, CBX8, PRUNE1, ZNRF3, BMP7, SVIP, RAD54L2, PHKA1, NPC1, GLB1L2, TGFBI, NT5DC2, WDR3, CASC3, CDON, TMEM131, PDE4A, KAT7, TRNP1, SEC16A,
GATA2, EDRF1, SF1, QSOX2, TSC1, ZNF229, DHX33, SEZ6L2, ATP6V0A4, BCAT2, PTPN18, SLC28A3, PRKCSH, PHAF1, TIMM44, F2R, MSI2, EMB, SERPINF1, SKAP2, DHX40, FGFR4, EPCAM, LRRC61, E2F3,
GALC, SMAD3, SUPT5H, PHF12, HPCAL1, INSR, GPSM1, LOC102724023, MAPRE3, AFF1, ATP6V0A1, KIAA0586, SLC12A8, VPS35L, ZNF503, ZNF792, SIPA1L1, CELF1, DHCR24, MAP2K7, RBBP4, ENO2, DNAJC12, HPS3, LRIG1,
UBE3A, ADAMTSL4, PLAUR, SNX27, ZCCHC24, URB1, RAC2, GATAD2A, SCN5A, AXIN1, BRD3, MRC2, ANPEP, DHCR7, AKAP8L, OGN, CREB3L2, AXL, HLA-DRA, MARCHF8, LARGE1, PRKCA, ARLN, BEND5, TBCCD1,
EMILIN2, GRAP2, RSBN1, SLMAP, LRP5, PABPN1, CCDC32, GPAM, SMARCA4, PCK1, FRRS1, RUNX1, GPHN, SAFB2, WDR43, PPP3CA, MAVS, MAPT, TMEM33, VWDE, COL14A1, STAT5B, TBC1D4, RNASE12, EFNA5,
BATF, ATXN2L, SLC23A1, JADE2, TLE3, SPART, ITPR1, SLC16A3, SLC19A1, RNF44, GTF2I, XYLB, AP3D1, CLASP1, FAM120A, ERO1A, CNOT11, DAZAP1, TMEM185B, FAR2, CA12, DACT2, ZNF512, GCFC2, TXLNA,
MATN2, WASF3, NUDT16, ZFYVE26, NREP, CDK20, PUS7, ADAMTSL2, MKRN2, WDR48, IGDCC4, MCM6, MAP4, FAM169A, KPNB1, HIF1A, PTPN23, TUBGCP4, TRIM9, MAP3K21, TNXB, KDM5B, EIF2AK4, TNFAIP2, RASGRF2,
WNT3, HOXB2, ZBED4, ARID1B, NT5C3B, MGST1, FAM13A, OBSCN, PRSS58, FHIP2A, OSBPL1A, PRG2, PRR3, CDK12, SNRNP70, SRGN, PTPRF, DDX54, GALNT18, KIF5C, PCNX2, RAB3GAP1, CPE, TMEM144, ZNF280B,
SSTR1, IGSF3, C10orf90, RRP12, ERVMER34-1, SATB2, SUPT3H, NUP205, PTGS2, POLR2A, RGS16, NAA50, ZMIZ1, SEC14L1, IARS2, LGALS3, VARS1, TMA7, PCOLCE2, SEC22C, CCDC102B, NBDY, DYRK2, ELAVL1, POFUT2,
P2RX5, ARPIN-AP3S2, ELFN2, STK26, ETV1, FTSJ3, HR, CAMTA2, GJA1, CYP51A1, RBPJ, RIN3, ZNF142, RBMXL1, BAHCC1, DLL1, SLC6A8, DCTN1, SLC7A1, SHOC1, EIF5, NES, DCAF5, FUS, PFKFB4,
SERPINE1, ATF7IP2, TTC7B, ACP3, CRELD1, NRP1, UBE2D4, RBM47, DNAAF2, MCC, PDCD11, SLC49A4, ABCA3, CFAP73, TSC22D2, PDK2, NAT10, TOMM20, BRD4, PRRC2B, RPRD2, SNRNP200, DNMBP, KRT7, LATS1,
GART, XYLT2, SOCS4, SNAI1, BRD1, TNNC1, DENND4B, TASP1, KIF16B, SYTL5, MNT, SFMBT2, PCSK1, CIPC, EGR3, FAM9B, EVPL, RSAD1, GDAP1, ERN1, PARP16, TMT1A, SPTBN1, PTGR3, ADD1,
SNRPN, RRP9, COCH, SLC1A3, KPNA4, HIPK2, CHERP, CCDC134, ZFPM1, ALDH1B1, GCN1, PHC1, AKT2, GALNT2, AVL9, UGDH, RPL22L1, AFMID, FAM162A, PUM2, CLUH, ADAM17, PRKAB2, WWP2, CASK,
TRIM59, PKDCC, PIAS2, CERS4, C4A, LYSET, SNX10, ZNF618, KCTD3, IGFBP3, IRX5, KDM5C, SETD1A, CNOT3, RPGRIP1L, P3H2, ZNF697, CAMSAP1, DHX36, SDK1, PIK3R2, GMDS, GGA3, GXYLT2, MAPK13,
CNNM3, USP13, SP2, NUMBL, SS18L2, METAP1, KDM3A, CEP89, SH2B3, VPS41, SOWAHC, ICAM1, FSD1, PPP1R9B, FOXP4, SLC35E1, MED12, GPAT3, CHI3L1, BAZ2A, GPATCH8, MMD, FRMD4A, COL3A1, SMARCD3,
IGFBP5, FAHD2B, TMEM170A, TENT4B, ACLY, EDIL3, CRISP3, RRP1B, NFE2L1, PALD1, DGLUCY, TMEM248, ZMYM3, SUPT6H, KBTBD11, ZC3H4, MAGEF1, WASF1, PLEKHA4, EPDR1, ANOS1, MYH10, CHST10, CASP2, SYT12,
ADCYAP1R1, EPB41, LMNB1, MARCKSL1, SEC14L3, SEMA7A, SEPTIN9, SUSD3, ANKRD27, PKP4, LRPPRC, PTPN14, S1PR3, COL6A3, GCNT1, METTL16, GARRE1, RPIA, ARID1A, LARS2, CRACR2A, GNAL, ZDHHC1, OTUB2, FBXO25,
PVR, YLPM1, MANEAL, CXXC5, PKN1, FLVCR1, OPN3, ELOVL6, LARP1, MYPOP, TTYH3, ENAH, SRPK1, MDC1, AKAP12, THRA, CHST15, NME5, TMEM44, FUT4, ATRN, TANC1, AKAP1, TUB, RNF24,
PRPF8, TGFB2, NSD2, ANK3, SLC44A1, FTO, LOX, BBS5, MOGS, NUP210, SETD1B, STXBP5, PRRC2A, GSE1, CD74, DROSHA, MYBBP1A, USP14, CIC, ACOD1, AFAP1, RAPGEFL1, CISH, EDEM1, LAIR2,
COL18A1, FLNC, GOLM1, MAST3, MACROD2, ATN1, PDP2, TFPI, ADGRG6, CILK1, POLR1B, SUFU, PCDH7, TELO2, CHRNA9, GNAI1, PPAN-P2RY11, A3GALT2, PFAS, PACS1, KLHL18, GAREM2, FBXO41, USP25, ICOSLG,
SLC25A21, RAPGEF5, TFAP4, AMER1, FYCO1, PTEN, TMEM156, KCNQ2, LRATD2, NUP160, RAPH1, DAGLB, SREBF2, SPOPL, RNF157, ABCF1, DCAF1, TBX3, MAML1, SPCS3, ADIPOR2, PRTG, RMP64, ACVR2B, CERS6,
LRRC8E, PEG10, INPP4B, FXN, RARA, OXSR1, GFPT2, WDR33, PHLDA1, CHSY1, ZNF714, PSEN2, DMBT1, WDCP, GPD1L, LRRN1, SPRY1, URI1, NALCN, CDC42BPB, GJD3, PABPC4, ACVR1B, PTCD3, GEMIN5,
MLLT3, RCOR1, TUSC3, MBD4, OSMR, FOXJ3, PAK4, LURAP1L, PELP1, MCM3AP, MYOM3, PSME4, TOR1AIP2, ID2, BCORL1, ZKSCAN7, MAN2A2, SH3BP2, ABLIM1, ZFP90, PRSS21, DZIP1, PRKAR2B, RAB27A, INPP4A,
NID1, PRUNE2, NOL4L, ADCY8, ARNT2, RYK, CRYBG2, SLC20A1, PET117, LAPTM4B, ANKRD13B, HEG1, ELOVL2, MARK2, KLHL4, FABP5, NCS1, NALF2, FIGN, MLH3, MCCC2, HOXA3, MED25, BRSK2, PCDH10,
SIX3, RAVER1, GPR27, TFR2, TNFSF4, FZD7, DIS3L, TBC1D16, DHX37, HLA-DRB3, RHBDF2, POLR1E, TNNI2, H6PD, GPC6, DIO2, SLC43A3, GTF3C4, LONP1, TLN1, RHPN2, SLC6A9, CPQ, CNNM1, NR5A2,
PER2, UBAP2, PXYLP1, SUCNR1, INTS13, RINL, CYB561, STXBP2, PCDHB11, EVC2, YEATS2, FAM81A, UXS1, NFE2L3, GNL3L, ZNF609, AATF, DHX29, PPM1A, ZNF559, PHF8, EVA1A, BLTP2, ACTR3B, CLDN2,
RRN3, TIMELESS, TRIM14, LTBP1, TWNK, PCYOX1, DDIT4, NR2F2, KMT2B, SF3B3, FBXL13, SRRT, MPZL1, COL6A1, ZNF22, RALGPS2, PCSK6, REPS2, POM121C, DNMT1, NACC1, MBOAT7, PLEKHA2, NAV1, IGF1R,
CCDC80, UBA2, RGS5, ATP2B4, SPOCK1, TMEM120B, INSIG1, CERS1, SLC9A7, TRAF3, MTUS1, DAG1, DCAF4, ADAM11, TBC1D24, SEMA3B, SH2D5, PRKX, HNRNPU, ARHGAP11A, SOS1, THBS1, DOCK11, PNMA1, TBX15,
CC2D1A, ADAMTS15, USP42, AP2B1, SPRY4, PHLPP2, KDM3B, SH3PXD2B, LETM1, ASIC1, USP54, GRID2, VIM, NRTN, APP, SORCS2, AMMECR1, SOX9, TJP1, PIAS3, FOXK2, PTGFRN, SLC19A2, UBQLN4, KANSL1,
PNPLA3, ZNG1B, GLDN, CLPTM1, MLLT6, FBXO17, ERC1, HYOU1, PRKCD, MAP2K5, FOSL2, NOP14, ADNP2, TRAK1, EVC, ARHGAP42, KLHL29, RFX2, XRCC1, SH3BP5, RAP1GAP2, ADNP, RERE, COL16A1, CSGALNACT1,
CHRM3, TATDN2, BCL9, L1CAM, FBXO32, UST, ST6GAL1, BCL9L, LPIN1, HCFC1, ANAPC1, DVL3, ANTXR1, ZNF639, FBXO21, SETD6, DIXDC1, SPTLC2, SHISAL1, UHRF1, NSMAF, SH3KBP1, HOXB7, RPUSD3, TNRC18,
WRNIP1, EML4, POM121, KRT10, DNM1, MICU3, LBR, PNN, MXI1, GAP43, CHAC2, SAFB, PACS2, COA7, FAM168A, ATP2C1, TXNL4B, PDCD2L, DEFB1, SMIM44, USP7, UPF1, MLXIP, INTS1, MVB12B,
DCAF7, CDH15, LRRC8B, ODF2, DIP2B, TRMT11, ADCY7, FAXDC2, TCOF1, EPHB2, SKI, BHLHA15, NPEPPS, HEATR1, CREBBP, SRCAP, SPTBN2, SETDB1, ERMP1, PTPRK, IGF2BP2, BHLHE41, TRIM65, AAK1, MACROH2A2,
NDST3, TGOLN2, GATAD2B, TTL, DTX3, COL1A2, TMC6, STK35, KLF9, FAM222B, PRR12, UCN2, EXT1, HILPDA, SRPX, FANCD2, EMC1, ZNF544, DDB1, EEF2K, CNNM4, SMARCC1, SIN3B, UTS2, ACIN1,
SLC16A6, FBXO27, DENND2B, ERRFI1, HDAC4, GRAMD1B, SHQ1, SEL1L3, ADGRA3, PTPRG, FANCG, CNTN6, UBE2O, TRMT5, PDE4D, AK4, ZNF239, INCENP, MTA1, ILF3, TXNRD3, MTURN, RNF149, AGAP1, PABPC1,
VIPR1, RAB11FIP1, ATP10D, TBKBP1, POLR1A, CCNK, RMND5A, MAPK1IP1L, LDLRAD3, N4BP1, ELL2, NKRF, AKTIP, TET1, ALDH5A1, SPECC1, SCG2, MMP1, CHD4, LYPD6B, HPDL, MEGF10, NOP53, TET3, TEAD1,
GPD2, SLC7A2, PTPRM, ALKBH1, DHX8, HIVEP3, JCAD, VCL, COQ8A, SARDH, CCDC88C, GFOD2, HOOK2, MAN1A2, ADPRH, KIAA1549, BCAM, EGR1, LIPG, PDGFRA, GJA3, CLASRP, WIZ, MAML3, SBNO1,
TSHZ3, MLXIPL, AGPAT3, FBXL20, FCGRT, ADAMTS12, LPCAT2, ACACA, TMEM231, NRP2, RPS6KB1, ADGRL1, LMTK2, SMIM3, TFDP2, EPN1, EPC2, SLC18B1, POSTN, LRRC3, NFATC3, LGALS12, C2orf68, ENTPD7, FMNL3,
ATP13A3, CFL2, PLEKHA5, JMY, LIMCH1, GFOD1, HOXB3, TNIK, ANGEL1, SUPT16H, SPRED2, NTS, PRSS12, LHFPL2, STRA6, UGT1A6, ITPR3, HOXB9, PKN2, RORA, PLA2G4A, PTX3, BLMH, TAF6, ZNF146,
TAF4, ANKS1A, DBX2, ARAP2, NCALD, STEAP3, TNFRSF1B, GTPBP3, FBL, ATXN7L3B, CDV3, RALGAPA2, TCAF2, DCP1A, HMGCR, SEMA3G, ZNF175, SLC2A3, NEK9, ARHGAP35, CLCN2, HS6ST2, MAP3K1, UNC13D, SHANK3,
GNG4, CDK13, TMEM98, CABIN1, MTMR4, SIN3A, ASXL2, SCD, OR2T8, WDR35, KLF15, BTN3A2, ATP1A4, DIAPH2, ARHGAP17, SNX5, GLG1, PIM2, MTMR10, TCF12, USP32, GAR1, PIK3R4, WBP2, R3HDM1,
INSM1, CD109, MPV17L, PAPSS2, NOTCH1, TTPAL, DYNLL2, POGZ, USP43, CDCP1, MMAB, ARL10, ABCD1, ABI2, THADA, CPA1, WIPF1, GNL3, GTF3C1, UCHL1, ZFP41, DHX38, UBP1, SRGAP2, PPP4R3A,
NOLC1, CNKSR3, RDH13, ZC3H18, OTUD7B, DYRK1A, TRERF1

Down-regulated or lower (1474):
A4GALT, AADAT, ABCA13, ABCG1, ABCG2, ABI3, ABLIM2, ABO, ABRACL, ABTB1, ABTB2, ACAD9, ACBD5, ACO2, ACOT12, ACOT8, ACOT9, ACSL3, ACTA2, ADAMTS16, ADAMTSL1, ADAT1, ADCK5, ADI1, ADIPOR1,
ADIRF, ADRB2, ADTRP, AFAP1L2, AFDN, AGFG2, AGR2, AGTPBP1, AIF1L, AJUBA, AKIP1, AKR1B10, AKR1C1, AKR1C2, AKR1C3, ALDH1A1, ALDH1A3, ALDH3A1, ALDH3A2, ALDH4A1, ALG5, ALOX15B, ALS2CL, AMACR, AMOTL1,
AMTN, ANGPTL2, ANK1, ANKRD1, ANKRD20A1, ANKRD29, ANKRD33B, ANKRD44, ANKRD49, ANKRD50, ANLN, ANO1, ANXA1, ANXA2, ANXA3, ANXA4, ANXA5, ANXA7, ANXA8L1, AOPEP, AP1S2, AP1S3, AP3M2, APAF1, APCDD1,
APIP, APLP2, APOBEC3C, APOBEC3F, APOBEC3G, APOL2, APOL3, ARAP3, ARF5, ARFGAP3, ARG2, ARGLU1, ARHGAP21, ARHGAP27, ARHGAP29, ARHGAP31, ARHGDIB, ARHGEF10, ARHGEF19, ARHGEF7, ARHGEF9, ARK2C, ARL4D, ARL6IP1, ARL6IP5,
ARMCX3, ARPC1B, ARPC2, ARPC3, ARPC5, ARRDC1, ARTN, ASAH1, ASB9, ASH2L, ATF4, ATG12, ATG16L1, ATL1, ATL3, ATOSB, ATP1B1, ATP1B3, ATP5IF1, ATP5MG, ATP5MK, ATP5PO, ATP6V0E1, ATP6V1C1, ATP6V1E1,
ATP6V1G1, ATP8A1, ATP8B1, ATP8B2, ATPSCKMT, B2M, B3GNT7, B3GNT9, BAALC, BACE1, BAD, BCAP29, BCAR3, BCKDHB, BCL10, BCL2L1, BCL2L13, BCR, BDNF, BIN3, BIRC2, BIRC3, BLCAP, BLOC1S1, BLOC1S2,
BLZF1, BMAL1, BMAL2, BMP2, BORA, BORCS8, BPGM, BPIFC, BRIX1, BRK1, BST2, BTBD10, BTBD6, BTN2A1, BZW1, C19orf33, C1GALT1C1, C1orf226, C1orf50, C1orf94, C4BPB, C4orf33, C5, C5orf34, C8orf48,
C8orf58, CA5B, CACNB4, CADM1, CALB1, CALCRL, CALHM5, CAMK2D, CAPN13, CAPN2, CAPZA1, CAPZA2, CAPZB, CARD6, CARHSP1, CASP7, CAV1, CAV2, CAVIN2, CAVIN3, CBX7, CCDC127, CCDC15, CCDC25, CCDC90B,
CCN3, CCND2, CCNE2, CD180, CD207, CD47, CD55, CD59, CD63, CD68, CD70, CD82, CD9, CD99, CDC42, CDC42SE2, CDC45, CDCA2, CDH11, CDH19, CDH5, CDH6, CDK1, CDK17, CDK5RAP1,
CDK5RAP2, CDKL5, CDKN2A, CDKN2C, CEACAM1, CEL, CELSR1, CEMIP, CENPI, CENPN, CENPW, CEP19, CEP20, CEP295, CEP55, CEP57, CES2, CFAP300, CFH, CFLAR, CHEK2, CHMP2B, CHMP4B, CHMP5, CHSY3,
CHUK, CKAP2L, CKB, CLCA2, CLCF1, CLDN1, CLDN11, CLEC12B, CLEC1B, CLIC4, CLIP1, CLK3, CLK4, CLMB, CLMP, CLTB, CLU, CMKLR2, CMPK2, CNIH4, CNN2, CNPY2, CNRIP1, COG3, COG6,
COL17A1, COL22A1, COL4A1, COL5A2, COLEC11, COMMD3, COMMD6, COPB1, COPS4, COPS5, COPS8, COPZ2, COQ10B, CORO1A, CORO2A, COX4I1, COX6C, COX7B, CPM, CPNE1, CPNE2, CPNE8, CPVL, CRACDL, CREB3L4,
CREG2, CRISPLD2, CROT, CRYZL1, CSMD2, CSRP1, CST2, CSTF3, CT83, CTNNBIP1, CTPS2, CTSH, CTSL, CTSS, CTSV, CTTNBP2NL, CUEDC1, CUTC, CXCL12, CXCR4, CYB5B, CYB5D2, CYB5R3, CYBRD1, CYP1B1,
CYP27C1, CYP2A6, CYP2S1, CYP4F11, CYRIB, CYSTM1, DAB2, DBNDD2, DCTN5, DCTN6, DDB2, DDX59, DDX60, DDX60L, DECR1, DENND2C, DENND3, DENND5B, DEPP1, DGKA, DHH, DHRS3, DHX34, DIAPH3, DIS3,
DKK1, DKK3, DLGAP3, DLX1, DNAJB4, DNAJC8, DNAJC9, DNASE1L1, DNPEP, DOCK10, DOCK4, DOCK9, DOK5, DPH3, DPM1, DPP4, DPY19L1, DPYSL2, DRAM1, DRAM2, DRAP1, DRD2, DSC3, DSG2, DSN1,
DSPP, DSTN, DTD1, DUOX2, DUSP18, DUSP22, DUSP4, DYNC1I2, DYNLL1, DYNLT2B, EBF3, ECE1, ECSCR, EDEM2, EEF1AKMT1, EFEMP1, EFEMP2, EFHC1, EFNB1, EFNB2, EFR3B, EGFL7, EHD3, EHF, EIF2S2,
ELAPOR1, ELF2, ELF3, ELMO2, ELOC, EMC2, EML6, EMP1, ENTREP2, EPB41L1, EPB41L4A, EPHA2, EPHA4, EPS8L2, ERAP1, ERAP2, ERC2, ERG, ERLIN2, ESCO2, ESM1, ETFDH, ETS1, ETS2, EXOC1,
EXOC6B, EXOSC1, EXOSC10, EXOSC8, EZH2, EZR, F11R, FAM107B, FAM111A, FAM111B, FAM114A1, FAM120C, FAM149B1, FAM3C, FAM43A, FAM50B, FASN, FASTKD1, FBLN1, FBXL3, FBXL5, FBXO38, FBXO7, FBXW7, FDPS,
FEM1C, FERMT3, FERRY3, FEZ2, FGFBP1, FGFBP2, FGR, FIGNL1, FKBP15, FKBP2, FLII, FLRT2, FLRT3, FMNL3, FNDC3A, FNDC4, FOXA2, FOXL1, FOXO1, FOXQ1, FRMD4B, FRMD5, FRMD6, FRMD8, FST,
FSTL1, FTH1, FUCA1, FUNDC1, FXYD5, FZD1, FZD4, FZD6, G3BP1, GAB2, GABARAPL1, GABPB1, GALNT1, GALNT10, GALNT5, GANC, GAS2L2, GBP1, GBP4, GCLM, GCNT2, GGH, GGPS1, GHITM, GIMAP1,
GIMAP2, GIMAP4, GIMAP5, GIMAP6, GIMAP7, GJB4, GKN2, GLI3, GLTP, GLUL, GLYAT, GLYR1, GM2A, GMPR, GNA14, GNA15, GNAQ, GNB5, GNG11, GNPTG, GOLGA7, GORAB, GPKOW, GPR153, GPR161,
GPR176, GPRC5B, GPSM2, GPX8, GRB10, GREB1L, GRHL3, GRIA1, GRK5, GSDMC, GSKIP, GSN, GSR, GSTO1, GSTT2B, GTF2H5, GTF3A, GTF3C3, GUCY1A1, GUK1, H1-2, H2AC6, H2BC12, H2BC5, H3-3B,
H4C15, HABP4, HADH, HAND1, HAS3, HAUS1, HBEGF, HBS1L, HCFC1R1, HCRTR1, HDAC9, HEBP2, HERC4, HERC5, HERC6, HGSNAT, HHIP, HIBADH, HIKESHI, HINT1, HIVEP1, HJURP, HLA-B, HLA-E, HLA-F,
HMGA2, HMGN2, HOMER3, HOXA13, HOXB13, HOXC10, HOXC11, HPGD, HS3ST1, HSBP1, HSCB, HSD17B2, HSDL2, HSPA2, HSPH1, HTR1D, HTRA1, HYLS1, ICMT, ID1, IDH3A, IDO1, IER3, IER5, IFI27L2,
IFI35, IFI44, IFI44L, IFI6, IFIH1, IFIT1, IFIT2, IFIT3, IFIT5, IFNGR1, IFRD1, IFT25, IFT70A, IGFBP2, IGFBP6, IGFL1, IKBIP, IKBKB, IKZF2, IL13RA2, IL18, IL1B, IL33, ILK, IMPA1,
INHBB, INIP, INPP1, IQCJ-SCHIP1, IRAK2, IRAK4, IRF6, IRF9, ISG15, ITGA10, ITGA3, ITGA6, ITGB3, ITGB4, ITGBL1, ITM2B, ITPR2, IVNS1ABP, JAK2, JPH2, JRKL, JUN, KATNAL1, KBTBD2, KCNH8,
KCNJ2, KCNK1, KCNK6, KCNMA1, KCNN3, KCTD1, KCTD10, KCTD12, KCTD18, KDELR3, KDM7A, KIAA0040, KIAA1191, KIF18A, KIF3B, KIF4A, KIFC1, KISS1, KITLG, KLF3, KLF4, KLF5, KLF6, KLF7, KLHL22,
KLHL9, KRCC1, KREMEN1, KRT19, KRT6C, KRT9, KYAT1, KYNU, LACTB2, LAMC2, LAMTOR2, LAPTM4A, LCA5, LCE5A, LDB2, LDHB, LDLRAD4, LDOC1, LEPROT, LETM2, LGMN, LGR4, LGR6, LHFPL6, LIMA1,
LIMK2, LMCD1, LMNA, LMO2, LMO7, LNP1, LOXL4, LPAR1, LRATD1, LRIG3, LRRC28, LRRC32, LRRC42, LRRC71, LRRC8A, LTAP1, LTBP3, LUM, LUZP1, LYPD2, LYST, LZIC, MAFF, MAGEA12, MAGED2,
MAGOHB, MALL, MANSC1, MAP3K6, MAP3K8, MAPK11, MAPK6, MAPRE1, MARCHF4, MASTL, MBOAT2, MCPH1, MCTS1, MCUB, MCUR1, MDGA1, MDK, MDM2, MECOM, MED10, MED31, MED4, MEDAG, MEF2A, MEF2C,
METAP2, METTL9, MFAP2, MFAP3L, MFSD6, MFSD8, MGAT4A, MGLL, MGP, MGST2, MGST3, MICAL2, MICOS10-NBL1, MICU2, MID2, MILR1, MIMS2, MINDY4, MKNK1, MMRN1, MMRN2, MMUT, MN1, MOB3B, MOB3C,
MOSPD1, MPC2, MPP3, MPZ, MRPL13, MRPL20, MRPL48, MRPS10, MRPS18C, MSN, MSRA, MSRB3, MT1M, MTAP, MTIF3, MTM1, MTMR11, MTMR6, MTRR, MTSS1, MVP, MX1, MX2, MXD1, MYBL1,
MYCT1, MYEF2, MYEOV, MYL12A, MYL12B, MYL6, MYL9, MYO10, MYO1B, MYO5C, MYOF, MZT1, NAB1, NAGK, NAMPT, NANOS3, NAP1L4, NAP1L5, NARS1, NAT8, NAV2, NAXD, NBPF1, NCAPG, NCAPG2,
NCEH1, NCF2, NCKAP1, NCOA3, NCOA4, NDC80, NDRG4, NDUFA1, NDUFA12, NDUFA6, NDUFB3, NDUFB5, NDUFB9, NDUFS1, NEBL, NECAP1, NECAP2, NECTIN4, NEDD9, NEK7, NEMP2, NFATC2, NFIA, NFYA, NGEF,
NGF, NHLH2, NHSL2, NIPAL3, NIPSNAP3A, NKX6-1, NMNAT1, NMNAT2, NMRK1, NNT, NOG, NOVA2, NQO1, NR3C1, NRG1, NSMCE2, NT5E, NTAN1, NUCB2, NUDT13, NUDT19, NUP37, NUP50, NVL, OAS1,
OAS2, OAS3, OASL, OCIAD2, OPTN, ORAI3, OSBP2, OSBPL10, OSBPL3, OSBPL6, OSER1, OSGIN1, OSGIN2, OSTF1, OSTM1, OTOGL, OXR1, OXTR, P2RY1, PAFAH1B1, PAFAH2, PALLD, PAPSS1, PARM1, PARP4,
PATJ, PAX7, PBK, PCDH18, PCDH20, PCDHB11, PCDHB12, PCDHGB2, PCYT1A, PDCD6, PDE4B, PDE6D, PDGFB, PDLIM1, PDZD11, PDZD2, PECAM1, PELI2, PERP, PEX10, PEX2, PFKFB2, PGM2L1, PGM3, PHACTR2,
PHETA2, PHF20, PHF5A, PHF6, PHGDH, PHLDA3, PHLDB2, PHYH, PI4K2B, PID1, PIK3CB, PIK3R3, PIMREG, PIN4, PINK1, PIR, PITHD1, PITPNM3, PJA1, PJA2, PKIA, PLA2R1, PLAAT4, PLAC8, PLAT,
PLAU, PLBD1, PLCB1, PLCD3, PLCE1, PLCG2, PLEK2, PLEKHA1, PLEKHF2, PLEKHG5, PLK2, PLK3, PLPP3, PLPP5, PLPP6, PLRG1, PLS3, PLXNA2, PMAIP1, PMP22, PNKD, PNMA2, PODXL, POGLUT3, POLD4,
POLG2, POLR2K, POMGNT1, POMP, PON2, PORCN, PPA2, PPARA, PPIC, PPL, PPM1F, PPP1R14C, PPP1R3D, PPP1R8, PPP2CB, PPP2R2C, PPP2R5B, PRDM11, PRDM13, PRDX5, PRELID3B, PRKACB, PRKAG1, PRKAG2, PRKCH,
PRKRA, PROCR, PROX1, PRPF38B, PRR15, PRSS23, PRXL2A, PRXL2C, PSAT1, PSMB7, PSMD1, PSMD10, PSMD5, PSRC1, PSTPIP2, PTGER4, PTGR1, PTHLH, PTK2, PTPN13, PTPRH, PTS, PTTG1IP, PUS10, PXDC1,
PXMP4, PYCARD, PYGB, PYROXD2, RAB11A, RAB14, RAB18, RAB2A, RAB31, RAB32, RAB33B, RAB37, RAB38, RABGAP1L, RABGGTB, RACGAP1, RAD18, RAD51AP1, RAI14, RALB, RALGDS, RANBP9, RAPGEF2, RAPGEF3, RAPGEF4,
RASSF10, RB1, RBIS, RBM18, RBM3, RBM34, RBM39, RBM44, RBM48, RBMS2, RBX1, RCBTB2, RECQL, REEP3, REEP5, RER1, REXO2, RGS12, RGS2, RGS20, RHBDF1, RHOC, RHOJ, RHOU, RIBC2,
RIGI, RIN2, RIOK2, RIOK3, RIPK1, RIPK2, RIPK4, RIPOR2, RMDN1, RND3, RNF14, RNF152, RNF170, RNF182, RNF185, RNF19A, RNF19B, RNF6, ROBO3, RP1L1, RPL11, RPL21, RPL26L1, RPL27A, RPS20,
RPS6KA5, RPTN, RRAS, RSAD2, RSPO2, RSU1, RTL10, RUFY2, RWDD1, S100A10, S100A11, S100A2, S100A3, S100A4, S100A6, SAA2, SACK1D, SAMD9, SAMD9L, SAMHD1, SANBR, SAP18, SAR1A, SAR1B, SARAF,
SASH1, SATB1, SBDS, SCARA3, SCGB1A1, SCGB1D1, SCML2, SCNN1A, SCOC, SDC1, SDCBP, SDCCAG8, SDHB, SDR42E1, SEC14L2, SEC24D, SEC61B, SELENOF, SELENOM, SELENOW, SEMA3C, SENP7, SEPTIN10, SEPTIN11, SEPTIN7,
SEPTIN8, SERINC1, SERINC2, SERINC3, SERPINB8, SERPINE2, SERTAD2, SESTD1, SETBP1, SETD7, SFR1, SH2D4A, SH3BGRL, SH3BGRL2, SH3D19, SH3GLB1, SH3PXD2A, SH3RF2, SH3TC2, SIM1, SKA3, SLC10A6, SLC14A1, SLC16A14, SLC17A5,
SLC1A4, SLC24A1, SLC25A28, SLC25A29, SLC25A30, SLC25A37, SLC26A2, SLC2A1, SLC2A8, SLC31A1, SLC35B4, SLC36A1, SLC36A4, SLC37A3, SLC38A1, SLC38A2, SLC38A4, SLC40A1, SLC43A2, SLC44A2, SLC44A5, SLC45A4, SLC47A1, SLC48A1, SLC66A3,
SLC6A11, SLC6A20, SLCO1B1, SLFN5, SLK, SLTM, SMAD1, SMAGP, SMARCA1, SMIM14, SMIM19, SMIM29, SNAI2, SNAP23, SNAP29, SNAPC5, SNN, SNX13, SNX21, SNX24, SNX7, SOD2, SORBS2, SORT1, SOX13,
SOX21, SOX4, SOX7, SP8, SPA17, SPAG7, SPATA46, SPCS2, SPIDR, SPOCK3, SPRYD3, SPRYD7, SPTLC1, SRD5A1, SRR, SRSF10, SSR2, SSUH2, ST3GAL6, ST6GALNAC2, ST6GALNAC3, STAM2, STAT1, STAU2, STC1,
STING1, STK10, STK17A, STK17B, STK32B, STK38L, STMN1, STN1, STX12, STX2, STX6, STYK1, SUCLA2, SULF2, SUPT20H, SUSD4, SUSD6, SWAP70, SYCP2, SYNE1, SYNJ2, SYNM, SYPL1, SYTL1, SYTL4,
TACC1, TACSTD2, TAF12, TAF13, TAF1D, TALDO1, TANGO2, TANK, TARS1, TAX1BP1, TBC1D10A, TBC1D2, TBC1D2B, TBC1D8, TBC1D8B, TCEA1, TCF19, TCIM, TDRD7, TEAD3, TEK, TENT5A, TES, TEX30, TFAP2A,
TFAP2C, TFDP1, TFPI2, TGFA, TGFBR3, TGIF1, THBD, TIMM23, TIMP3, TINAGL1, TIPRL, TLE5, TM2D1, TM4SF1, TM4SF18, TMBIM1, TMBIM4, TMC7, TMED7, TMEM106C, TMEM117, TMEM126A, TMEM126B, TMEM135, TMEM141,
TMEM14C, TMEM165, TMEM167B, TMEM219, TMEM270, TMEM50A, TMEM59, TMEM70, TMPRSS11A, TMPRSS11D, TMTC2, TNFAIP8, TNFRSF11B, TNFRSF25, TNFSF10, TNS4, TOB1, TOM1L2, TP53RK, TPD52L1, TPM3, TPPP3, TPRG1L, TPTE, TRAK2,
TRAM1, TRAPPC13, TRIM21, TRIM22, TRIM26, TRIM38, TRIM5, TRIM69, TRIOBP, TRNAU1AP, TRPM4, TRPM6, TSC22D1, TSKU, TSPAN12, TSPAN13, TSPAN15, TSPAN31, TSPAN8, TTC14, TTC28, TTC33, TTC39B, TTC9, TUBA4A,
TUBE1, TUSC1, TWSG1, TXN2, TXNRD1, TYMS, UBA3, UBD, UBE2A, UBE2B, UBE2H, UBE2T, UBE2W, UBL3, UBXN10, UCHL3, UEVLD, UFC1, UFD1, UFL1, UGGT2, UGT1A10, UHRF2, UPP1, UQCC1,
UQCR10, UQCRB, USF1, USP12, USP35, USP48, VAMP3, VAMP5, VAMP7, VANGL2, VDAC3, VDR, VEGFC, VIT, VMP1, VPS29, VPS37A, VPS4B, VSIG1, VSIG10, VSIR, WARS1, WASHC2C, WASHC3, WBP4,
WDFY1, WDR11, WDR47, WIPI1, WNT16, WNT9A, WRAP73, WRN, WWP1, XKR9, YIPF5, YIPF6, YOD1, YTHDF3, YWHAB, ZBED5, ZBTB17, ZBTB35, ZCCHC17, ZDHHC20, ZEB1, ZFAND1, ZFAND5, ZFP3, ZFYVE21,
ZMYM2, ZMYM5, ZNF180, ZNF185, ZNF189, ZNF268, ZNF300, ZNF32, ZNF354A, ZNF367, ZNF449, ZNF486, ZNF488, ZNF502, ZNF518B, ZNF532, ZNF674, ZNF829, ZNF880, ZNFX1, ZRANB2, ZSCAN18, ZW10, ZWINT

Study: GSE202434, GSE202438
